MYC OE MOUSE GSE27159 CREEDSID GENE 1273 DOWN
Mus musculus (genes given as human orthologs), ChEA3 benchmark signatures

Content: genes that go down after a single transcription factor is knocked out, knocked down or overexpressed (GEO study)

Genes (185):
NHERF1, RARB, PRR9, CCNG1, KLHL30, FEZ1, SERPINB2, PCDH7, CRABP1, FBXL16, ADAMTS20, ZIC1, MVD, FAP, TMEM176B, KLF12, FADS2, MSMO1, IL17RD, STAG3, HOXC9, FIBIN, ISLR, SEMA5A, GLI2,
TMEM47, DYRK3, SMPDL3B, CTH, PPP1R13B, INKA1, ANK3, TSPAN7, ITGA6, FGFBP1, CIPC, SYT14, SORL1, HOXB6, MBOAT2, RTKN2, HPCAL1, SIPA1L2, ZCCHC3, DSP, MACROH2A2, IGSF9, CYTIP, NID1, AK3,
MT1A, RBPMS2, HOXA9, HOXA2, PODXL, FAM169A, PEX11A, HOXB3, BCL2L11, NNMT, CSGALNACT1, SPRY1, SLC35G1, TEAD2, SLC38A4, RALGPS2, TDRKH, TUBB3, COL11A1, TFAP2B, COL4A2, HOXC8, MID1IP1, SLC6A15, ADGRG6,
DLK1, SEMA3E, RGMA, TNFRSF4, ITM2A, ZFHX4, IQGAP2, PLCH1, TM7SF2, TM7SF3, CLEC1A, ARG1, DHCR24, FAM117A, HMCN1, AIF1L, REEP6, IDI1, RBP1, HOXB8, MSLN, RNF128, COL4A1, MAOA, CENPV,
CDKN1A, HOXA5, GPAT3, TMEM176A, PEG3, TENM4, MAP3K1, AHNAK2, POU3F1, GATA6, SPRR1A, PDE8B, TMEM51, STRA6, HIC1, NREP, PLA2G7, PLAC1, RASD2, FBN2, POU3F3, GALNT12, STARD4, CDH2, HUNK,
AREG, CPM, AMPH, ARHGDIB, PGM5, COL4A5, SIX1, H19, ZBTB18, ACOT1, PDE5A, MEST, HOXB5, GASK1B, METTL5, NRK, SHROOM2, CYP51A1, DENND2A, SLC40A1, JAG2, DNM3OS, GRAMD1C, BEX1, HOXA10,
ROR2, NID2, ANKRD6, SLC29A1, MEIS2, FOXG1, EPHA3, GALNT18, ADH7, RGCC, MAMDC2, SHANK3, SOX11, RBPMS, DNMT3A, CNR1, MMP12, MERTK, ADGRA2, HMGCS1, ZMAT3, ITGB2, LAMC1, ST6GALNAC4, FLRT3,
EGR2, CRYBG2, NAP1L2, EML4, RFTN1, MYH10, CDH11, F2R, IFI30, EDA2R
